Organism: Homo sapiens
Source: CM4AI KOLF21J CRISPRi Gene Perturbation Atlas, Harmonizome

Up-regulated genes (244):
ABCD4, ACAD9, ACE2, ACTRT1, ACY3, AGR2, AGXT2, AJM1, AKR7A3, ALG5, AMIGO1, ANKRD1, ANKRD33, ANKRD34A, ANKRD55, AOC3, ARHGAP15, ASCL1, ASGR2, ATP2B3, BTD, BTG4, C1orf167, C2CD4B, C5orf46,
C8orf89, CABCOCO1, CAGE1, CALR3, CAMK2A, CAPN14, CATSPERZ, CCR4, CD160, CD274, CDKN2A, CEP57, CFAP299, CFC1, CGB3, CHADL, CHRM1, CIMAP1B, CISD3, CKLF, CKM, CLEC9A, CNGB3, CNR2, CPA2,
CPEB1, CPLX1, CPS1, CSAG3, CSF1R, CTSD, CUL2, CXCL16, CYLC1, CYP2A6, DCT, DNAH8, DSG1, ECM1, ELOVL3, EPPIN, EQTN, ERAS, ERV3-1, FAF1, FAM228A, FCER1G, FGF9, FIBIN, FITM1,
FLNA, FOLR2, FOXN4, FUT3, FXYD3, G0S2, GARIN6, GDPD5, GFAP, GJA3, GJA9, GJD2, GLRX, GNLY, GOLGA6L4, GPR162, GREM1, H2BC12, H3-7, HAL, HAO2, HAPLN2, HEBP1, HELZ2, HES2,
HIC1, HPX, HSPB2, HTD2, IER5L, IFNLR1, IL11, IMPG2, INHBC, IRX3, ISLR2, ITIH6, ITLN1, JCHAIN, KCNA5, KCNE2, KCNJ1, KL, KLK7, KRTAP5-10, LAX1, LGALS2, LGR5, LITAFD, LOC124903233,
LRRC31, LRRC32, LRRC73, LY6G5C, LY6S, MAG, MAMDC4, MAP3K19, MAP3K7CL, MEX3A, MMP1, MOB1B, MOB3A, MPIG6B, MYO7A, MYOT, N4BP2L1, NAA11, NAP1L5, NCSTN, NEXN, NIPAL4, NT5C1B, NTS, NUDT18,
NUTM2A, OGDHL, OR13A1, OR2B6, OR56A5, OSGIN2, PAX6, PCDH8, PCDHB11, PCDHGA7, PCYT1A, PDK4, PGR, PLCXD3, PLEKHA2, PLET1, PLPPR4, PNLIPRP1, PON1, POSTN, PPDPFL, PRDM16, PROB1, PRODH2, PROX2,
PRR29, PRSS50, PTGS1, PTP4A1, PTPRH, RAB40A, RAB41, RDM1, RGS12, RGS8, RNF130, RNF133, RNF17, ROPN1B, ROPN1L, S100A14, SAPCD1, SCN2B, SDR16C5, SDR9C7, SERPIND1, SERTAD3, SIX1, SLC18A3, SLC26A9,
SLC32A1, SLC38A3, SLC5A10, SLCO2B1, SMCO2, SOX18, SP7, SPATA22, SPSB4, SRARP, STXBP2, TACSTD2, TAS2R13, TCP11, TCP11X2, THEMIS, THPO, TINAG, TKTL1, TM6SF1, TMEM130, TMEM185B, TMEM271, TMPRSS13, TNFRSF11B,
TNFRSF19, TNIP3, TNS4, TOM1L1, TPPP3, TSEN54, TSPAN32, TSPO2, UBE2QL1, ULBP3, UTS2B, WASHC2C, WNT10B, ZC3H11C, ZC3H11D, ZC3H12C, ZCCHC24, ZEB2, ZNF436

Silenced gene: SFRP1
